Genes Changed In Cerebellum Of 29 Week Old fxSCA7 92Q Mice Vs WT GSE139090
Mus musculus, Enrichr library HDSigDB Mouse 2021

Study: GSE139090
Set type: gene signatures collected for Huntington's disease research
Resource: https://www.hdinhd.org/

Genes (385):
Foxp4, Pcp4, Bdnf, Wiz, Gprc5b, Cd86, Ctss, Man2b1, Bcar1, Rreb1, Pde9a, Kcnc3, Rph3a, Opn3, Sost, Cxcl16, Lgr6, Dagla, Prmt8, Stap2, Eps8l2, Kcnip1, Polr2a, Ptprc, Ccdc92,
Nptxr, Ctsh, Dlgap4, C4b, Dock2, Pcsk1, Lhx5, Shank1, Gal3st3, Gria3, Fcgr2b, Kcnd3, Atp2b2, Insyn1, Cd52, Slc20a1, Skor2, Kcnj9, Elmo1, Cd82, Slc5a1, Flnc, Pcdh20, Dgkz, Fbxl22,
mt-Tm, Apoe, Nphp1, Shank2, C3ar1, Gnao1, Plek, Cd37, Cd14, Arhgap31, Itgax, Kcnip4, Tapbp, Aebp1, Mprip, Pde5a, Mfhas1, Ank1, Scn1b, Fam174b, Unc13c, Cep126, Erg28, Corin, Hpcal1,
Cabp2, Pcdhac2, Nckap1l, Fam222a, Cacng2, Pcp2, Pld4, Gfod1, Prkg1, Pik3cd, Mtss1, Tlr7, Homer3, Cep76, Xk, Tnc, mt-Nd4l, Cck, Lpgat1, Gabbr1, Ldlrap1, Trem2, Etv5, Nek6, Pfpl,
Cabp7, Cep72, Tex261, Osmr, Lhx1, Stac, Clec2l, Irf2bpl, Apod, Gad1, Abcc12, Itpka, Dpp10, Cd74, Fcer1g, Calb1, Slc43a3, Strip2, Rora, Ctsd, Ptpn6, Trpc3, Ppp1r17, Cttnbp2, Lhfpl2,
Gfap, Sox4, Nab1, Ryr1, Adam23, Lenep, Fam53b, Bean1, Mmp12, C3, Cacna1g, Nnt, Nwd2, Capg, Snrk, Pitpnm1, Banp, Col5a1, Syt7, Fgf11, Pptc7, Id2, C1qa, Th, Pogk,
Xkr4, Ipo5, Prkcg, Zkscan2, Gng13, Strn3, Gpr63, Fam78b, Chrdl1, Erp29, Gskip, Il20rb, Grik1, Auts2, Ywhah, Ly86, Nptx1, Igsf10, Nptn, Ctsz, Ece1, Fndc5, Nsg1, Ankrd34a, Armh4,
Csdc2, Atl2, Cst7, Creg1, Jun, Ptprr, Plekhd1, Rgs8, Lrp8, Ksr2, Tuba8, Plau, Reep2, Slc6a17, Trim37, Fam220a, Dap, Syndig1, Col18a1, Stk17b, Fgf7, Ttll5, Cd9, Aldoc, Rgs7bp,
Gprc5c, Cd109, Rnf19b, Sema7a, Plxdc1, Per2, Slc25a29, Spag5, Psd2, Rhobtb2, Sh2d3c, Cyth3, Lgals3, Cdkn1c, Csf2rb2, Tlnrd1, Syngr2, Fam131a, Fosl2, Arpc1b, Fam107b, Cyth4, Slc44a5, Laptm5, Pdpn,
Lgals3bp, Cerk, Lrrn2, Zdhhc14, Cd180, Far2, Tyrobp, Ankrd44, Clmn, Kctd12, Cd84, Ppp1r16b, Kcnma1, Lpl, Ak4, Itpr1, Cmya5, Tmem200b, Dlg2, Nomo1, Cacna2d2, C1qb, Igfbp6, Cd48, Apobec1,
Egr4, Ptprm, Slc1a6, Gpnmb, Doc2b, Gcnt1, Pvalb, Grn, Spata13, Ppp4r4, Irf8, Cap2, Hexb, Dusp1, Cd68, Tspan11, Clec7a, Shisa6, Ankrd13a, Htr1b, Camkk2, Xbp1, Abca1, Itgb2l, Rasal3,
Garnl3, Nr4a1, Spry4, Atp2a2, Rdh11, Dusp4, Tgfbr1, Egfl8, Kcnab1, Hdac5, Pitpnm3, Dgkh, S1pr3, P2ry6, Arl5a, Mitf, Grm4, Pkp3, Mlph, Ly9, Tmem151b, Sptbn2, Grid2, Large1, Olfml3,
Tm6sf1, Creb5, Spi1, Ankrd33b, Hrk, Myo10, Arhgap26, Lcn2, Fos, Csf3r, Tent5c, Kcng4, Rasgrp1, Trabd2b, Icmt, Inpp5d, Aqp6, Cybb, Ncf2, Cx3cr1, Itgam, Plpp6, Muc3a, Kif5c, Abcc8,
Ubash3b, Ctsc, Npas4, Cirbp, Npr1, C1qc, Slc41a3, Plk5, Ccl3, Pcsk6, Anks1b, mt-Tq, Clstn2, Inpp4a, Baiap2, Crhr1, Grid2ip, Arhgef33, Inpp5a, Slc16a11, Postn, Faap100, Casp3, Lhpp, Gabbr2,
Cd22, Rmdn3, Sbk1, Snap25, Ccdc63, Nr4a2, Atp2a3, Fam117a, Csf1r, Elmod1, Slc9a3, Mdfi, Lag3, Unc93b1, Wsb2, Ngfr, Dner, Fbln7, B3gnt5, Myo1f, Nr4a3, Slc11a1, Cpne9, Calm2, Dusp5,
Trib1, Arhgap20, Arhgap5, Gnal, Nab2, Trim9, Nlgn2, Eomes, Ano3, Plcb3
